Set: CPC005 VCAP 24H-dihydroergocristine-10.0
Species: Homo sapiens
Database: Enrichr library LINCS L1000 Chem Pert
Set type: genes differentially expressed after treatment with a drug or compound
Resource: https://clue.io/

Up-regulated or higher (12):
AGL, ATP6V0C, BCAN, C5, CACYBP, CRTC3, DSG2, DTNA, DUSP7, HAVCR1, HNRNPH2, RRP1B

Down-regulated or lower (27):
- ADAM18 (ADAM metallopeptidase domain 18)
- APBB2 (amyloid beta precursor protein binding family B member 2)
- APOC4 (apolipoprotein C4)
- ASGR2 (asialoglycoprotein receptor 2)
- BRCA2 (BRCA2 DNA repair associated)
- CBL (Cbl proto-oncogene)
- CCL18 (C-C motif chemokine ligand 18)
- CLN3 (CLN3 lysosomal/endosomal transmembrane protein, battenin)
- CTDP1 (CTD phosphatase 1)
- CTNNA1 (catenin alpha 1)
- CYLD (CYLD lysine 63 deubiquitinase)
- DMP1 (dentin matrix acidic phosphoprotein 1)
- DNAJC9 (DnaJ heat shock protein family (Hsp40) member C9)
- EIF3M (eukaryotic translation initiation factor 3 subunit M)
- GM2A (ganglioside GM2 activator)
- IER3IP1 (immediate early response 3 interacting protein 1)
- IGFBP2 (insulin like growth factor binding protein 2)
- IL27RA (interleukin 27 receptor subunit alpha)
- KDR (kinase insert domain receptor)
- MOCS2 (molybdenum cofactor synthesis 2)
- MPP3 (MAGUK p55 scaffold protein 3)
- NRG1 (neuregulin 1)
- PDIA6 (protein disulfide isomerase family A member 6)
- RRAGA (Ras related GTP binding A)
- TM2D3 (TM2 domain containing 3)
- TM4SF1 (transmembrane 4 L six family member 1)
- TRAM2 (translocation associated membrane protein 2)
